XRCC6
Homo sapiens, Harmonizome dataset LINCS L1000 CMAP CRISPR Knockout Consensus Signatures

X-ray repair complementing defective repair in Chinese hamster cells 6. The p70/p80 autoantigen is a nuclear complex consisting of two subunits with molecular masses of approximately 70 and 80 kDa. The complex functions as a single-stranded DNA-dependent ATP-dependent helicase. The complex may be involved in the repair of nonhomologous DNA ends such as that required for double-strand break repair, transposition, and V(D)J recombination. High levels of autoantibodies to p70 and p80 have been found in some patients with systemic lupus erythematosus. [provided by RefSeq, Jul 2008] (NCBI Entrez Gene Database, 2547)

Link: https://ncbi.nlm.nih.gov/gene/2547
Set type: gene perturbation
Association: gene-gene associations by differential expression of gene A following perturbation of gene B
Measurement: gene expression by L1000 assay

Increased expression (250):
S100A8, LTF, S100A9, TIMM22, GNAS, LYZ, ANXA1, MAP7, CTSZ, SERPINA1, CSTA, XIC, PLOD2, VTCN1, FTH1, LCN2, BLNK, WFDC2, TCN1, GLUL, TM9SF3, TFPI2, RGCC, PLAAT4, PERP,
S100P, LGALS2, TACSTD2, CLDN7, DSP, SCGB2A1, CTNNB1, EIF5A, SAT1, KRT7, S100A7, SPRR3, CEL, BHLHE41, SDC2, NDRG1, SERPINB2, RNASET2, PLAUR, LOX, LYN, ALDH1A1, PPP1R3C, NT5E, CX3CR1,
CYBB, C3, SFRP4, ELANE, SLC4A4, SORBS2, ATP6V0E2, HNRNPA0, CIAO3, PITX1, KYNU, TMPRSS4, ZFP36L2, H2AC6, PDP1, DEFB1, F5, NELL1, PFKP, NFKBIE, YBX3, TSPAN1, RCAN1, AREG, SLC7A11,
IPO13, SGK1, TAGLN2, RNF130, DHRS3, WLS, LIMCH1, GALNT3, EVI2A, CAMK2N1, ANXA10, ADAM28, POLR2I, CHI3L1, BTF3P11, CD14, CXCL8, SLC38A1, CLEC2B, CST3, DDAH1, ADM, NDUFV2, TBC1D31, S100A12,
H2AX, MNDA, EXPH5, AZU1, IRF1, HLA-B, COXFA4L2, CFI, STEAP1, BIK, GASK1B, APOL1, TXNIP, KLK10, HNMT, NFATC4, NDFIP1, APLP2, EMP1, CKS2, INHBB, TNFRSF12A, H2BC12, JUNB, KRT19,
STC1, PPP1R15A, SINHCAF, EMX2, IFRD2, CD2, AKR1C3, STK39, CEBPD, LRRC15, RNASE6, H1-2, DERL1, VLDLR, ST14, PRTN3, YES1, PEG3, DTX4, FOLR1, YWHAE, ATP11B, S100A10, CDS1, GOLM1,
RAB5C, ZBTB18, NPM3, FDX1, NPC2, APMAP, KLK11, DHRS9, PEG10, ITPR1, COPS2, RUNX1, MAP3K5, EYA2, SPOCK1, CTSB, GLRX, TAF15, RIN2, CA12, FCER1A, GABRP, CXCL10, OPHN1, TGFBI,
SPDEF, FYB1, KRT18, FCN1, CLEC5A, KRT5, MME, VNN1, HLA-DQA1, PTS, ZNF468, CPD, PSD3, REXO2, HPN, AK5, PRNP, CCN2, LOXL2, UBE2S, CA9, GPX1, BSPRY, FZD6, ASPH,
SPTAN1, QSOX1, H2BC5, MYOF, CEACAM8, CLDN10, PCDH9, NR3C1, KRT8, ATAD2, GDPD5, PAX8, RNASE2, ENG, MS4A3, RIPK4, UBA6, NR1H2, MGAT4B, NINJ1, NFE2L2, CILP, TBC1D9, CD164, MUC5AC,
APH1A, ARL6IP1, CAPG, GRAMD1C, CLDN8, CHST2, HLA-DMB, SCGB1D2, BPI, AK1, EDEM1, IRF6, ATP6V1A, PRKAR1B, PNRC1, KDELR1, RDX, MAL, TRIM13, FAM162A, CALR, SIRPA, PCP4, FPR1, MAGOH

Decreased expression (248):
GAPDH, CXCL14, RPS4Y1, NES, ASS1, FABP1, EIF1AY, TYRP1, ARID4A, TBX3, TNC, IFITM1, DNAJA3, CCND2, MGP, DEFA5, MELK, OLFM1, NPY1R, PRDX2, ARL4A, C7, NTS, PDGFA, KDM5D,
HOPX, ADIRF, TSPAN8, SYNM, PAPSS2, KRT1, NFIB, ANO10, LRP4, TKTL1, STK10, COCH, AGR2, KRT20, SNX11, EDNRB, MRPS16, PTPRZ1, MFAP4, STAB1, MAGEA3, ADGRG2, FABP5, ADCY9, UGT2B17,
DNMT3A, ABCC4, PIR, FADS1, BST2, PLIN2, PIK3C2B, QPRT, PLA1A, MATN2, CHGB, DMBT1, RBPMS, MYH11, FGFR1, MID1, FXYD6, SLC24A3, NEFH, DES, RTN2, RUNX3, DEFA6, DSG1, SLC26A3,
CARD10, CDH17, EPHB2, ATP10B, PLA2G2A, RBM3, SYT1, VPS28, UBAP2, POLG2, SPINK1, MAGED1, PLN, HEPH, ARHGEF40, ATP1A2, ANOS1, OLFM4, XK, LUM, TUBB2B, SKIC8, CPS1, IFITM2, MAMLD1,
HAL, NSG1, PLAT, ACE2, CXADR, TCIM, GALNT6, ADH1B, PIN1, CDCA4, CEACAM5, CYP3A5, ALDH1A2, LAGE3, DSC1, ATP5MC1, GATA2, DHRS11, NUDT4, MCAM, BEX3, SUV39H1, SMTN, ISYNA1, PCNA,
IL11RA, ATP2A2, FEZ1, MCUR1, LANCL1, NR2F1, HMGCS1, AOC3, SLC27A2, DLK1, LAMP1, CCNF, PALLD, WIPI1, CLCA1, TRAF5, MMP12, JCHAIN, KIF20A, MMP10, TMEM131, CD40, TMSB15A, CHRDL1, ZCCHC24,
NELL2, DMAC2L, CBR4, UNC13B, HPGD, GGH, C1QB, FERMT1, FAR2, LAPTM4B, KLC1, RRM2, SDF2L1, KANK2, GPC4, XPNPEP1, CAVIN3, MTTP, AMZ2, REG3A, DCLK1, FBXO11, PITX2, USP7, AMH,
CHEK2, HTATIP2, TNFSF13B, NBR1, CHP2, EBI3, ANK2, VEZF1, PTP4A3, RGS5, POLR3G, DACH1, MAB21L2, DDX3Y, CDKN1B, NUP85, GNE, RSAD1, SFTPC, LORICRIN, DNASE1L3, GAL, TOX3, IDE, TXNDC9,
YY1AP1, CXCL6, MUC2, ACOT9, TUBA1A, TUBB6, KRT2, GREM1, ANKS1A, CDK5RAP3, MEP1A, CTH, SDC3, LAMC1, IL13RA2, FOXF1, SPEN, ASB9, MMP19, LGALS1, P3H4, L1TD1, DDHD2, POF1B, CYP3A4,
PIP5K1B, APOC3, SOCS1, RET, RXRA, FAM30A, KIF18B, AKAP8L, FZD10, RNF43, HEY1, EEF1A2, LCE2B, UTP14A, LGR5, MT1HL1, FKBP9, BRCA1, RNASEH2A, TTC19, C8orf33, CYC1, ITGA8
